Organism: Homo sapiens
Source: Enrichr library Gene Perturbations from GEO
Set type: genes differentially expressed after knockdown, knockout, mutation or overexpression of the named gene
Resource: http://www.ncbi.nlm.nih.gov/geo/

Up-regulated or higher (326):
TENM2, INTS13, VEGFA, ARPC5, FADS3, RTL8C, MT1H, SERPINH1, P4HA2, CAV2, CAPN2, MANBAL, LOC100288985, IGFBP7, TAGLN, SGK1, CYB5R3, TUBA1C, NHP2, HACD2, SPOCK1, CDK2AP1, NXN, NTN4, CDC42EP3,
TUBB6, EIF6, SRXN1, SCHIP1, ALCAM, TCEAL4, PALM2AKAP2, SH3BGRL3, CAV1, CRIM1, PGK1, BLCAP, ARF4, IER3, TPM1, TUBB4B, DUSP1, HLA-C, COL1A1, RAB5IF, CITED2, PLK2, FAM114A1, FOXD1, IRS1,
COL8A1, RAP1B, CHSY1, IGFBP3, RABAC1, NEK7, P4HA1, CLIC1, BNIP3, VDAC2, CSRP1, CAP1, TPST2, TLCD3A, CFL1, PEA15, NPTN, ITGA5, SELENOS, GALNT10, IDH2, CD81, PLOD1, CTSA, TPI1,
KRT5, LOC100505584, HNRNPAB, PPP1R13L, MGP, GDI1, PPIC, ACTN4, CCN2, CD59, LOXL2, MT1HL1, RPN2, MYL6, CXXC5, RPL26L1, STK38L, ERRFI1, POSTN, GYS1, P4HB, CDH2, MEGF6, SPDL1, TXNDC5,
RRAGA, KLF10, CNN3, PKM, RTRAF, NQO1, MIF, PGAM1, MMP24OS, PTP4A2, TMEM47, FBN1, GADD45A, ALDOA, HIF1A, CCN1, LINC00968, TUBA4A, ENO1, RND3, AMOTL2, MSRB3, HMOX1, CNN2, TIMM17A,
COL4A2, ILK, FHL1, HK1, SBDS, KIF5B, JUN, TUBB, BNIP3L, PTX3, MYL9, HPCAL1, ACTC1, SERPINE1, FKBP1A, EFEMP1, TMEM263, DDX41, MAP2K1, F3, ATP2B1, ARLN, VASP, TMEM230, DYNLL1,
C12orf75, SLC1A1, FBLN5, MT1F, MT1X, TUSC1, MTHFD2, TUBA1B, TMEM45A, CALU, ZYX, NDRG1, MT1E, CCDC6, CLIC4, PSMA7, HLA-B, AP2M1, C1orf198, PLOD2, KRT18, PRNP, PFN1, MT2A, SPHK1,
NEXN, ITGAV, SCG5, RAB23, MSLN, PALLD, SPARC, PEDS1, TNFRSF12A, DEGS1, SEC31A, STC2, FSTL1, TUFT1, GNG12, DPM1, RAN, VGLL3, VKORC1, GBP1, MYADM, THBS1, ACTN1, PLP2, TSPO,
YWHAB, LIMA1, YWHAG, NOTCH2, ADM, MIR4435-2HG, SRGN, SDC2, GLIS2, TGFB2, MAGED1, PRDX4, LIMS1, CCDC80, TPM4, ROMO1, GAS6, DAD1, FBLIM1, YIF1A, UAP1, GLIPR1, MCAM, ATP5MK, CALD1,
NAP1L3, UGP2, VCL, HACD1, ELL2, WNT5A, PFKP, FAM162A, HTRA1, LOX, ARSJ, FN1, ITGB1, COL12A1, UGDH, CAPZB, DDAH1, FGF2, TUBA1A, YIPF5, TPM2, MYH9, DCN, STK39, DNER,
DYNLT1, GBE1, PRSS23, FSCN1, MSN, STARD4, INSIG1, WDR1, OST4, PHLDA2, PAM, RAB10, C5orf46, ZNF281, MAPRE1, SEC23A, NNMT, CD151, TMEM158, SDC4, FLNA, TMEM14A, RPS21, TMED9, ACLY,
MAP1B, PDLIM5, SELENOW, SNRPB, KRTAP2-3, ACSL1, LAMC1, PLSCR3, MYL12A, BCAR3, SLC39A10, AK4, PLD5, ATP1B1, CRISPLD2, TPD52L2, C11orf24, TUBB3, COTL1, ACTA2, SNAI2, CORO1C, ARPC2, OSTC, COL4A1,
KDELR3, DSTN, NREP, SEMA3C, JAG1, CFL2, TCEAL3, PGM1, HSPB1, MXRA7, SMIM3, DNAJB4, ENAH, GPI, ACTR3, IQGAP2, FERMT2, PPDPF, ANKRD13A, SERPINE2, KRT34, FHL2, FAT1, EXT1, NBL1,
CALM1

Down-regulated or lower (273):
ABLIM1, ABRACL, ACTB, ACTG1, ADIRF, AHR, AK3, AKR1C3, ALDH1A3, ALDH3A1, ANKMY2, ANXA3, ANXA4, ANXA8, APEX1, APP, ARL4A, ASS1, AVPI1, BAG1, BEX3, BLVRB, BTG1, BZW2, C3,
CBX1, CBX3, CCNG2, CCT6A, CDCA7L, CDH3, CDK5RAP3, CDKN1B, CHCHD2, CLDN7, COX6C, COXFA4, CPE, CPVL, CREG1, CSTA, CTNNAL1, CTSB, CTSC, CYBRD1, CYP1B1, DCAF6, DEK, DHX40, DKK1,
DSG3, DUSP10, EEF1A1, EEF1A1P9, EEF1B2, EEF2, EIF2A, EIF2AK1, EIF3E, EIF3H, EIF3L, EMP1, F11R, FBL, FNBP1L, FTH1, FTH1P5, FTL, FZD2, GABARAP, GAS5, GLUL, GPR87, GPRC5A, GPX1,
GPX4, GRN, GSDME, GTF2IP1, GTF2IRD1, H2AC6, H2AZ2, H2BC12, H3-3B, H3P6, HADHB, HDAC1, HERPUD2, HIBADH, HMGA1, HMGB2, HNRNPA2B1, HNRNPH1, HOXA5, HOXC6, HSP90AA1, HSPA1B, HSPA5, ID1, ID2,
ID3, IFI16, IFITM2, IFITM3, IGFBP6, IL18, IL20RB, IRF6, ISCU, ITGA6, ITGB8, ITM2B, IVNS1ABP, JUP, KHDC4, KRT15, KRT17, KRT6A, KRT81, KYNU, LDHB, LGALS3, LOC728825, LRP11, LTA4H,
MAL2, MALSU1, MAT2B, MEST, METTL23, MIEN1, MIR1244-3, MIR205HG, MIR21, MPLKIP, MRFAP1L1, MRPL32, MRPS24, MT-CO1, MT-CO2, MT-CO3, MT-ND2, MT-ND3, MT-ND4, NACA, NCOA7, NDUFS2, NEAT1, NET1, NFE2L1,
NFKBIA, NIPSNAP2, NME1-NME2, NT5C3A, NUPR1, OCIAD2, OPN3, OSBPL9, PABPC3, PEG10, PERP, PHB2, PLAC8, PNRC1, PPIA, PPP1CC, PRKAR1A, PROS1, PRXL2A, PSAP, PSMB3, PSMB4, PTK2, PTMA, PTPRO,
RAC1, RAD21, RALA, RBMX, RHOBTB3, RIPK4, RNF135, RNPEP, RPA3, RPL12, RPL13A, RPL19, RPL22, RPL23, RPL23A, RPL27, RPL30, RPL34, RPL36A, RPL36AL, RPL4, RPL41, RPL5, RPL9, RPLP0,
RPLP0P6, RPS12, RPS13, RPS16, RPS18, RPS20, RPS25, RPS29, RPS3, RPS3A, RPS4X, RPS6, RPS7, RPS8, RPSA, RSL24D1, S100A2, S100A4, SAMD11, SCPEP1, SECTM1, SFN, SKA2, SLC25A5, SLC35E2B,
SLPI, SMARCE1, SNHG16, SNHG6, SOD1, SOX4, SPINT2, SRP14, SRPX, ST13, STARD3NL, SUMO2, SUMO4, SUN1, TAGLN2, TAX1BP1, TCF7L2, TFAP2A, TGFBI, TIMP2, TIPARP, TJP1, TKT, TM4SF1, TMEM106B,
TNFSF10, TNS3, TOB1, TOMM20, TOMM7, TPT1, TRIM29, TSPAN13, TSTD1, TWIST1, TXNIP, UBB, UBE2V1, UFC1, VAMP8, VAT1, VEZF1, VMP1, VOPP1, WBP2, ZDHHC4, ZNHIT3, ZSCAN31

Set: PIK3CA activemutant human GSE17785 sample 2042
Study: GSE17785
